# BRD-K57080016_selumetinib_HME1_3_h_0.04_um

Organism: Homo sapiens
Source: Harmonizome dataset LINCS L1000 CMAP Signatures of Differentially Expressed Genes for Small Molecules
Set type: small molecule perturbation
Association: gene-small molecule associations by differential expression of gene following small molecule perturbation
Measurement: gene expression by L1000 assay

Increased expression (21):
ARG2 LYZ TNNC1 IGKV1-5 ZBTB18 TSC22D3 CRELD2 DEPTOR HSPA2 SCAND1 PLCB1 MFAP3L CEP57 PKIG HMG20B IDH2 CXCL12 BIRC3 MYBPC1 TLE1 1060P11.3

Decreased expression (55):
SFTPA2 NR4A2 MUC1 ENPP1 STK26 APOB SERPINA3 INAVA RNF128 HOPX APOA2 IFI44L SLC16A3 EPHA2 LMO3 DKK1 SERPINA1 SFTPB SERPINE2 IFITM3 ATP11B CBLB RGS2 ANPEP PTGS2
TGFB1 DUSP6 IGF2BP3 ENC1 PHLDA2 SPINK1 SLC20A1 EDNRA DUSP4 IL13RA2 MPZL2 COL9A3 TF JADE2 SPRY4 GPRC5A OSMR SH2B3 TM4SF1 B4GALT5 TUBB6 COL4A6 SCNN1A AREG CES1
IGFBP6 NRIP1 FKBP1B PLAT RHOBTB3
